Organism: Homo sapiens
Source: Harmonizome dataset CMAP Signatures of Differentially Expressed Genes for Small Molecules
Set type: small molecule perturbation
Association: gene-small molecule associations by differential expression of gene following small molecule perturbation
Measurement: gene expression by microarray

Increased expression (99):
- ACAN (aggrecan)
- ACVR1B (activin A receptor type 1B)
- ADAP1 (ArfGAP with dual PH domains 1)
- AKAP8L (A-kinase anchoring protein 8 like)
- ANGPTL2 (angiopoietin like 2)
- ARHGEF17 (Rho guanine nucleotide exchange factor 17)
- ARID4B (AT-rich interaction domain 4B)
- ASTN1 (astrotactin 1)
- ATP6AP2 (ATPase H+ transporting accessory protein 2)
- ATXN7L3B (ataxin 7 like 3B)
- BAGE (B melanoma antigen)
- BLTP2 (bridge-like lipid transfer protein family member 2)
- C14orf93 (chromosome 14 open reading frame 93)
- CASP2 (caspase 2)
- CEACAM3 (CEA cell adhesion molecule 3)
- CHST5 (carbohydrate sulfotransferase 5)
- CLDN8 (claudin 8)
- CSF1R (colony stimulating factor 1 receptor)
- CTNNA3 (catenin alpha 3)
- CTNND2 (catenin delta 2)
- CTNS (cystinosin, lysosomal cystine transporter)
- CYP2C19 (cytochrome P450 family 2 subfamily C member 19)
- CYP4F2 (cytochrome P450 family 4 subfamily F member 2)
- DEFA4 (defensin alpha 4)
- DKFZP434C153
- DNAJA4 (DnaJ heat shock protein family (Hsp40) member A4)
- DNMT3A (DNA methyltransferase 3 alpha)
- DRC3 (dynein regulatory complex subunit 3)
- DSC2 (desmocollin 2)
- EDN1 (endothelin 1)
- EPHA5 (EPH receptor A5)
- EPN1 (epsin 1)
- ERN2 (endoplasmic reticulum to nucleus signaling 2)
- ERP44 (endoplasmic reticulum protein 44)
- FASTKD4 (FASTK mitochondrial RNA regulator 4)
- FUT6 (fucosyltransferase 6)
- GPR22 (G protein-coupled receptor 22)
- GTF2A1 (general transcription factor IIA subunit 1)
- H1-4 (H1.4 linker histone, cluster member)
- H4C3 (H4 clustered histone 3)
- HIPK2 (homeodomain interacting protein kinase 2)
- HNRNPU (heterogeneous nuclear ribonucleoprotein U)
- HNRNPUL2 (heterogeneous nuclear ribonucleoprotein U like 2)
- HOOK1 (hook microtubule tethering protein 1)
- HOXB7 (homeobox B7)
- HRG (histidine rich glycoprotein)
- HRH4 (histamine receptor H4)
- IL1RN (interleukin 1 receptor antagonist)
- KAT6A (lysine acetyltransferase 6A)
- KCNJ5 (potassium inwardly rectifying channel subfamily J member 5)
- KMT2A (lysine methyltransferase 2A)
- LARP4B (La ribonucleoprotein 4B)
- LPP (LIM domain containing preferred translocation partner in lipoma)
- LRP2BP (LRP2 binding protein)
- MBNL2 (muscleblind like splicing regulator 2)
- MDM4 (MDM4 regulator of p53)
- MET (MET proto-oncogene, receptor tyrosine kinase)
- NKTR (natural killer cell triggering receptor)
- NPY4R (neuropeptide Y receptor Y4)
- NTF3 (neurotrophin 3)
- OR1D2 (olfactory receptor family 1 subfamily D member 2)
- PDE2A (phosphodiesterase 2A)
- PHEX (phosphate regulating endopeptidase X-linked)
- PIK3IP1 (phosphoinositide-3-kinase interacting protein 1)
- PKNOX2 (PBX/knotted 1 homeobox 2)
- PKP3 (plakophilin 3)
- PKP4 (plakophilin 4)
- PLAA (phospholipase A2 activating protein)
- PPARA (peroxisome proliferator activated receptor alpha)
- PRDM1 (PR/SET domain 1)
- PRELP (proline and arginine rich end leucine rich repeat protein)
- PRKAB2 (protein kinase AMP-activated non-catalytic subunit beta 2)
- PRKCE (protein kinase C epsilon)
- PRR14L (proline rich 14 like)
- PVT1 (Pvt1 oncogene)
- RAP1GAP (RAP1 GTPase activating protein)
- RDH16 (retinol dehydrogenase 16)
- RIMS3 (regulating synaptic membrane exocytosis 3)
- RNGTT (RNA guanylyltransferase and 5'-phosphatase)
- RUNDC3B (RUN domain containing 3B)
- SCD (stearoyl-CoA desaturase)
- SLC15A1 (solute carrier family 15 member 1)
- SLC16A6 (solute carrier family 16 member 6)
- SLC9A7 (solute carrier family 9 member A7)
- SNCA (synuclein alpha)
- SSX3 (SSX family member 3)
- SUGP1 (SURP and G-patch domain containing 1)
- TAOK2 (TAO kinase 2)
- TBC1D30 (TBC1 domain family member 30)
- TBL1Y (transducin beta like 1 Y-linked)
- TEAD1 (TEA domain transcription factor 1)
- TFF3 (trefoil factor 3)
- THEMIS2 (thymocyte selection associated family member 2)
- THTPA (thiamine triphosphatase)
- VCL (vinculin)
- WIZ (WIZ zinc finger)
- ZBTB33 (zinc finger and BTB domain containing 33)
- ZDHHC17 (zDHHC palmitoyltransferase 17)
- ZNF749 (zinc finger protein 749)

Decreased expression (100):
ABHD4, ACKR5, ACSS3, ALOX12P2, ARHGEF16, ARMCX2, ASIC3, AURKC, BTBD8, CBL, CBX4, CBX8, CDKL3, CEP170B, CES3, CHRNA9, CINP, CLBA1, CLDN1, CLEC16A, CORO1A, CRELD1, DHX57, DMBT1, DNAJB2,
EGLN3, ELP6, ENTPD5, FAM131B, FGF23, GALNT14, GLS2, GMPR, GRINA, H2AC14, HDAC7, HIVEP3, HOXC13, HYAL3, IRAK4, JUNB, KDM8, KLHL25, KLHL36, KLRG1, LOC390998, LPAR6, LRP5, LRRC15, LRRC61,
LRRK1, LYPD3, MFGE8, MUC3B, NABP2, NXPH3, ODAD2, OR2B6, OR3A3, PADI1, PALM, PIM1, PLXNB3, PMPCA, PODNL1, POLL, PREX2, PRSS8, PTPRS, RAB3IL1, RABL6, RUSC2, SAMSN1, SCGB2A2, SCN1B,
SEC61A2, SENP7, SESN1, SH3TC1, SLC12A8, SMPD2, SOX21, STAC, STARD5, TAF4B, TCEAL2, TENM1, TFAP4, TLN1, TNFSF9, TNS2, TOR4A, TSC22D4, TUBA4B, UNC119, URM1, USP20, WDR25, XAB2, ZYX

Set: PNU-0230031-4291
